BRD-K86930074_S1017_MCF7_24.0_h_10.0_um
Homo sapiens, Harmonizome dataset LINCS L1000 CMAP Signatures of Differentially Expressed Genes for Small Molecules

Set type: small molecule perturbation
Association: gene-small molecule associations by differential expression of gene following small molecule perturbation
Measurement: gene expression by L1000 assay

Increased expression (60):
1060P11.3 AMIGO2 AQP1 ATP6V1D BLNK BTG2 CCND2 CD24 CD9 CDH13 CITED2 CKAP4 CLCA4 CPA3 CPE CRISP3 DHDDS DPYSL3 ECM1 EFNA1 FDFT1 FILIP1L FN1 FRY GREM1
H2BC21 INSM1 IPO13 KRT18 LAPTM5 MICAL2 MVP MYO1D NSDHL NXN OBSL1 OGDH OS9 PAWR PELI1 PTPRE RAB11FIP1 RBPMS RGCC S100A8 S100A9 SCD SLC24A3 SNX7 SPINT1
ST18 STON1 SULF1 TPSAB1 VAMP1 VAMP8 VWF WIPI1 XIST YPEL5

Decreased expression (55):
AMD1, ARPP19, ATF1, CDC20, CDC42, CDK6, CLINT1, CPS1, CTSH, CYP1B1, DDX3Y, EIF1AY, EIF4E, FABP5, FOLR1, G3BP1, GCH1, HMGA1, HNRNPL, IFI6, IFRD2, KDM5D, KRT10, KYNU, LSM6,
MARCKS, NBN, NCK1, NETO2, NOLC1, NPY, NUTF2, PAK1IP1, PMP22, PRKACB, PTDSS1, PTP4A2, RCN2, RGS4, RPP25, RYK, SCML1, SET, SLC16A1, SLC7A11, SLIRP, SMAD3, SRSF1, TMPO, TOP2A,
TSPYL5, UAP1, UBR7, WDR12, WWTR1
